Organism: Homo sapiens
Source: Harmonizome dataset LINCS L1000 CMAP Signatures of Differentially Expressed Genes for Small Molecules
Set type: small molecule perturbation
Association: gene-small molecule associations by differential expression of gene following small molecule perturbation
Measurement: gene expression by L1000 assay

Increased expression (66):
- 1060P11.3
- AARS1 (alanyl-tRNA synthetase 1)
- ABCC3 (ATP binding cassette subfamily C member 3)
- AKR1B10 (aldo-keto reductase family 1 member B10)
- ALDH3A1 (aldehyde dehydrogenase 3 family member A1)
- ALDH3B1 (aldehyde dehydrogenase 3 family member B1)
- ANXA4 (annexin A4)
- ASS1 (argininosuccinate synthase 1)
- ATXN1 (ataxin 1)
- B3GNT1
- BCL11B (BCL11 transcription factor B)
- CA12 (carbonic anhydrase 12)
- CCPG1 (cell cycle progression 1)
- CD44 (CD44 molecule (IN blood group))
- CLDN10 (claudin 10)
- COL6A1 (collagen type VI alpha 1 chain)
- COLEC12 (collectin subfamily member 12)
- CPD (carboxypeptidase D)
- CTSH (cathepsin H)
- CXCL13 (C-X-C motif chemokine ligand 13)
- CYB561 (cytochrome b561)
- CYTL1 (cytokine like 1)
- DALRD3 (DALR anticodon binding domain containing 3)
- DPYD (dihydropyrimidine dehydrogenase)
- EPHX1 (epoxide hydrolase 1)
- ETFB (electron transfer flavoprotein subunit beta)
- FAM30A (family with sequence similarity 30 member A)
- FCER1A (Fc epsilon receptor Ia)
- GPR88 (G protein-coupled receptor 88)
- GPX3 (glutathione peroxidase 3)
- H2BC12 (H2B clustered histone 12)
- HTRA1 (HtrA serine peptidase 1)
- ID1 (inhibitor of DNA binding 1)
- IDS (iduronate 2-sulfatase)
- IVNS1ABP (influenza virus NS1A binding protein)
- KDELR3 (KDEL endoplasmic reticulum protein retention receptor 3)
- LOXL1 (lysyl oxidase like 1)
- NIPSNAP1 (nipsnap homolog 1)
- NMU (neuromedin U)
- NRP1 (neuropilin 1)
- OBSL1 (obscurin like cytoskeletal adaptor 1)
- P4HTM (prolyl 4-hydroxylase, transmembrane)
- PAK6 (p21 (RAC1) activated kinase 6)
- PBX1 (PBX homeobox 1)
- PDE10A (phosphodiesterase 10A)
- PLAC8 (placenta associated 8)
- PRKCB (protein kinase C beta)
- RBKS (ribokinase)
- REEP5 (receptor accessory protein 5)
- RIPOR2 (RHO family interacting cell polarization regulator 2)
- RPL31 (ribosomal protein L31)
- RPS4Y1 (ribosomal protein S4 Y-linked 1)
- SELENOP (selenoprotein P)
- SERPINB3 (serpin family B member 3)
- SESN1 (sestrin 1)
- SLC1A1 (solute carrier family 1 member 1)
- SLC2A10 (solute carrier family 2 member 10)
- SLC67A1 (solute carrier family 67 member 1)
- SLC7A7 (solute carrier family 7 member 7)
- SPATA20 (spermatogenesis associated 20)
- SST (somatostatin)
- TMEM45A (transmembrane protein 45A)
- TSC22D3 (TSC22 domain family member 3)
- TSPAN4 (tetraspanin 4)
- TXNIP (thioredoxin interacting protein)
- VCAN (versican)

Decreased expression (77):
- ADRB2 (adrenoceptor beta 2)
- AKAP12 (A-kinase anchoring protein 12)
- ALDH1A3 (aldehyde dehydrogenase 1 family member A3)
- ATAD2 (ATPase family AAA domain containing 2)
- BHLHE41 (basic helix-loop-helix family member e41)
- C3orf52 (chromosome 3 open reading frame 52)
- CALD1 (caldesmon 1)
- CCL2 (C-C motif chemokine ligand 2)
- CCN2 (cellular communication network factor 2)
- CCND2 (cyclin D2)
- CCNE2 (cyclin E2)
- CDC42 (cell division cycle 42)
- CDC6 (cell division cycle 6)
- CENPU (centromere protein U)
- CNN1 (calponin 1)
- CSE1L (chromosome segregation 1 like)
- CTBP2 (C-terminal binding protein 2)
- DEPP1 (DEPP autophagy regulator 1)
- DHFR (dihydrofolate reductase)
- DMD (dystrophin)
- DTL (denticleless E3 ubiquitin protein ligase adapter)
- DUSP5 (dual specificity phosphatase 5)
- EDN1 (endothelin 1)
- FABP5 (fatty acid binding protein 5)
- FABP7 (fatty acid binding protein 7)
- FEN1 (flap structure-specific endonuclease 1)
- FHL1 (four and a half LIM domains 1)
- FILIP1L (filamin A interacting protein 1 like)
- GINS2 (GINS complex subunit 2)
- GPRC5A (G protein-coupled receptor class C group 5 member A)
- HBB (hemoglobin subunit beta)
- IER3 (immediate early response 3)
- IGF1 (insulin like growth factor 1)
- JAG1 (jagged canonical Notch ligand 1)
- KLF6 (KLF transcription factor 6)
- LGR5 (leucine rich repeat containing G protein-coupled receptor 5)
- LRP4 (LDL receptor related protein 4)
- LTF (lactotransferrin)
- MAFF (MAF bZIP transcription factor F)
- MAP7 (microtubule associated protein 7)
- MARCHF3 (membrane associated ring-CH-type finger 3)
- MCAM (melanoma cell adhesion molecule)
- MCM10 (minichromosome maintenance 10 replication initiation factor)
- MMP12 (matrix metallopeptidase 12)
- MUC1 (mucin 1, cell surface associated)
- MYBPC1 (myosin binding protein C1)
- MYH11 (myosin heavy chain 11)
- NPM1 (nucleophosmin 1)
- NUP85 (nucleoporin 85)
- PDGFA (platelet derived growth factor subunit A)
- PDLIM3 (PDZ and LIM domain 3)
- PDLIM5 (PDZ and LIM domain 5)
- PFKFB3 (6-phosphofructo-2-kinase/fructose-2,6-biphosphatase 3)
- PLAAT3 (phospholipase A and acyltransferase 3)
- RAD51AP1 (RAD51 associated protein 1)
- RELB (RELB proto-oncogene, NF-kB subunit)
- RFC3 (replication factor C subunit 3)
- RRM1 (ribonucleotide reductase catalytic subunit M1)
- RRM2 (ribonucleotide reductase regulatory subunit M2)
- RUBCNL (rubicon like autophagy enhancer)
- SCGB1D2 (secretoglobin family 1D member 2)
- SERPINE1 (serpin family E member 1)
- SFRP4 (secreted frizzled related protein 4)
- SLC25A13 (solute carrier family 25 member 13)
- SRGN (serglycin)
- STEAP1 (STEAP family member 1)
- SYNM (synemin)
- TACSTD2 (tumor associated calcium signal transducer 2)
- TAGLN (transgelin)
- TGFBR3 (transforming growth factor beta receptor 3)
- TMEM255A (transmembrane protein 255A)
- TMPO (thymopoietin)
- TPM2 (tropomyosin 2)
- TUBB4B (tubulin beta 4B class IVb)
- TUBB6 (tubulin beta 6 class V)
- UCK2 (uridine-cytidine kinase 2)
- WNT5A (Wnt family member 5A)

Gene set: BRD-K87737963_CYT387_HS578T_24_h_3.33_um
